Set: Rna-Sequencing Tg-Ace Ace Overexpression GSE123952 1
Species: Mus musculus
Database: Enrichr library RNAseq Automatic GEO Signatures Mouse
Study: GSE123952
Set type: genes differentially expressed between conditions of a GEO RNA-seq study

Up-regulated or higher (250):
2810025M15Rik, Aaas, Abhd12, Abhd14a, Abhd14b, Acacb, Acadvl, Ace, Acot6, Acp3, Agpat3, Aimp2, Ak6, Akr1b1, Akr1b8, Akr1c12, Alas1, Aldh7a1, Alkbh6, Angptl3, Ap1s1, Ap4s1, Armc2, Arsa, Atn1,
Atp10a, Atp1a3, Atp5f1d, Atp5mc2, Atp5me, Atpaf1, B3gnt3, B4gat1, Bcat2, Bex3, Blvra, Bsn, CAAA01147332.1, Camk2b, Carnmt1, Ccdc149, Ccdc39, Ccs, Cd200r2, Cd28, Cdk20, Cdkn1a, Cep112, Chchd6, Chtf18,
Churc1, Cisd3, Ckb, Cndp2, Cnksr3, Cpq, Cyp2j6, Dag1, Ddx31, Dhdh, Dlg3, Dnase2a, Dpp7, Dtd2, Dusp19, Dusp7, Dync2li1, Ect2, Edil3, Endog, Eri3, Fam20c, Fam72a, Fancf, Fanci,
Fbxw8, Fez2, Fgfbp3, Fignl2, Ftl1-ps2, Galr2, Gas6, Gdpgp1, Ggn, Ghdc, Gipc1, Gldc, GM10418, Gm12070, Gm12751, Gm13835, Gm19680, Gm4332, Gm4462, Gm45140, Gm4609, Gm6063, Gm6325, Gm6741, Gm7899,
Gm8355, Gm9794, Gmpr, Golga7b, Gorasp1, Gpatch1, Gpr19, Gpx3, Gstk1, Gstp2, Gtf2h5, Hyal2, Ifit3, Iftap, Igkv12-89, Ints5, Irf2bp1, Isoc2b, Kbtbd6, Khk, Kptn, Krt8, Lgmn, Lims2, Liph,
Lipt2, Lmf1, Lmo2, Lrig3, Lrrc28, Lrrc39, Lyplal1, Man2a2, Mfsd11, Mid1-ps1, Mid2, Mlh1, Mlycd, Mmab, Mmp12, Mocos, Mocs3, Mrpl18, Mrps12, Mrps6, Mst1r, Mt1, Mt3, Mtch1, Myo1e,
Naa38, Natd1, Nipa1, Nme6, Npl, Nt5m, Nubpl, Nudcd1, Nudt2, Oard1, Oas1a, Oas1g, Oasl1, Ocln, Pagr1b, Pakap, Pam16, Pcdhga7, Pde1c, Pdf, Pecr, Pex11g, Pgm2, Plekhg6, Plekhm1,
Plxna4, Pnpo, Poc1a, Pomgnt2, Pop4, Pop5, Pparg, Prkch, Prmt7, Prrg2, Pter, Ptgr1, Ptpn9, Pus1, R3hcc1, Rangap1, Rdh1, Rdm1, Rhd, Rhoc, Rnf17, Rpl10-ps6, Rpl29, Rpl39-ps1, Rps3a3,
Rpsa-ps1, Rpusd1, Rtf2, Sbk2, Scamp4, Scamp5, Scly, Scn1b, Scn3b, Scnn1a, Sec61g-ps2, Sema4b, Sh2d1b2, Slc15a2, Slc36a2, Slc37a2, Slc46a1, Slc5a3, Steap3, Stx8, Supt4a, Taf9b, Tbc1d7, Tceal8, Teddm2,
Tgfb2, Thop1, Tma7, Tmem106c, Tmem129, Tmem14a, Trim32, Tsen54, Tspan3, Ttll1, Tufm, Tymp, Tyrobp, Ufc1, Urgcp, Ust, Vmn1r65, Vps25, Washc3, Xlr3b, Zdhhc15, Zfp1007, Zfp108, Zfp82, Zscan21

Down-regulated or lower (250):
0610030E20Rik, 4930431P19Rik, 4930518I15Rik, A630010A05Rik, Abcb1b, Agbl3, AI606181, Akt2-ps, Alms1, Apoc4, Apol7e, Arglu1, Arid3b, Arl5b, Atp11b, Atrx, AW822252, Bclaf1, Braf, Capn7, Ccl28, Ccnt2, Ccrl2, Cd300ld5, Cdc40,
Cenpl, Cep295, CH25-588N10.2, Chd2, Chd7, Chi3l1, Chuk, Ciart, Cntd1, Cntrl, Col6a4, Crebbp, Csnk1e, Csnk1g1, Ctla2a, Ddx11, Dennd3, Dhrs7, Dhx36, Dstyk, Efcab7, Elk4, Elmod2, Eml4, Nbl1,
Epha5, Eps8l1, F2r, Fabp7, Fam221a, Fbxo30, Fhip1b, Ftl2-ps, Fut2, Gan, Gatad2b, Glrb, Gm10175, Gm10233, Gm12397, Gm12791, Gm13461, Gm13841, Gm14150, Gm15446, Gm17083, Gm17205, Gm17509, Gm20768, Gm21244,
Gm21769, GM21967, Gm42715, Gm4366, Gm44578, Gm45015, Gm4742, Gm5513, Gm6136, Gm6483, Gm6916, Gm6969, Gm7803, Gm8113, Gm8116, Gm8210, Gm8494, Gnmt, Gpcpd1, Gpi-ps, Grin2a, Gsap, Gsta3, Gtf2a2, Gvin-ps6,
H2-Q10, Has3, Ppox, Hddc3, Hdgfl3, Hmgn2-ps1, Hnrnpa1, Hoxb3, Hspa4l, Hypk, Idi1-ps1, Il17ra, Jrkl, Kbtbd3, Kctd9, Kdm7a, Kif24, Klhdc7a, Kmt2c, Lancl3, Leng8, Lpar6, Lrif1, Luc7l2, Lysmd2,
Mbnl3, Med1, Medag, Meis1, Mix23, Mroh2a, Mtus2, Mycbp2, Ncor2, Nemp2, Nf1, Nfat5, Nfia, Ngrn, Nsun4, Nudt16, Oga, Orc3, Osbpl6, Otud4, Palmd, Pcdhga1, Pcnx2, Pdcd10, Pdcd5-ps,
Pde4c, Pex2, Pias2, Pign, Pnisr, Polm, Pou2f1, Ppp1r1a, Prex2, Prkcg, Proser1, Psg29, Pstk, Rab11fip2, Rapgefl1, Rbm26, Rbm28, Rbm3, Rc3h2, Rcn1, Relch, Ric1, Rictor, Rnf24, RP24-229E19.1,
Rpf1, Rpl27rt, Rpl30-ps1, Rps12l1, Rsbn1l, Scaper, Scgb1a1, Sec14l2, Serinc2, Sf3b1, Siah1a, Slc38a6, Slc49a3, Slc60a1, Slc6a18, Slco3a1, Slco5a1, Slco6c1, Smg1, Smtnl2, Smug1, Socs2, Sp4, Srsf1, Stag1,
Ston2, Sugp2, Taf9, Tbc1d25, Tc2n, Thsd7b, Tiparp, Tmem167, Tmem198, Tmem267, Traf3, Trim17, Trim24, Trpm7, Trps1, Ttc14, Ttc23, Tubgcp3, Tubgcp5, Ubp1, Ubr1, Usp34, Usp49, Vamp1, Vezf1,
Vps13a, Wipi1, Xrcc3, Ythdc2, Zbtb20, Zbtb37, Zdhhc17, Zdhhc21, Zfhx4, Zfp1002, Zfp14, Zfp266, Zfp277, Zfp280c, Zfp30, Zfp329, Zfp433, Zfp445, Zfp582, Zfp62, Zfp871, Zfp932, Zfp943, Zfr2, Zkscan8
